Gene list: CRCGN015_HEPG2_48H:N09
Species: Homo sapiens
Database: Harmonizome dataset Carcinogenome Chemical Perturbation Carcinogenicity Signatures
Description: isobutyl nitrite 10.7 um perturbation at 48 h in HEPG2 (Carcinogenome)
Set type: small molecule perturbation
Association: gene-small molecule perturbation associations by differential expression of gene following small molecule perturbation
Measurement: gene expression by L1000 assay

Increased expression (5):
LRPAP1, CRTAP, GNA15, RNF130, KAT6A

Decreased expression (12):
- ENOPH1 (enolase-phosphatase 1)
- LOC124907782 (dual specificity protein phosphatase 22)
- CD58 (CD58 molecule)
- ALDH1A1 (aldehyde dehydrogenase 1 family member A1)
- RHOB (ras homolog family member B)
- COPS4 (COP9 signalosome subunit 4)
- IQCB1 (IQ motif containing B1)
- SMAP1 (small ArfGAP 1)
- APOH (apolipoprotein H)
- RASGRP3 (RAS guanyl releasing protein 3)
- SEC31A (SEC31 homolog A, COPII component)
- MT1X (metallothionein 1X)
